Organism: Homo sapiens
Source: CM4AI KOLF21J CRISPRi Gene Perturbation Atlas, Harmonizome

Up-regulated genes (225):
SLC39A4, ZC3H11D, VWC2L, METTL9, CD48, OR10A4, PPRC1, ZNF534, ENTHD1, RGPD4, OR51M1, ESYT1, LYL1, AKR7L, CITED1, BRDT, PSCA, IL37, IGSF10, PDCL2, CSTA, ABHD1, PTPRH, PFN4, KLHL35,
ZNF253, SLCO6A1, SLC9A7, STRN3, NYAP1, NFU1, ITK, SLC26A7, FAM193A, POPDC2, PPP2R5C, TSHZ3, POTEI, RAB44, PGA5, TMEM45B, PLAAT3, HIGD1C, TMEM238L, CRYZL2P-SEC16B, BTNL3, SVOP, SERPINA12, NRXN1, CSNK2A3,
TRIM60, RND1, SIM2, FAM177B, ANKRD46, RASSF10, RAI2, TUBB8, TMEM88, SPINT3, SLC25A31, CER1, MLIP, INHBC, PLIN4, LRG1, C11orf86, RNF223, ZNF99, GGN, ERVW-1, GATAD2A, PCDHGA7, THEMIS, FBXL19,
GPR26, ALOX15B, ARHGEF25, SLC17A8, RP1, INO80C, LMNTD1, ACAT2, CNTN2, ENTPD8, CBR4, PTH2, H1-6, NRG4, PLEKHM1, ARGFX, ZCCHC2, LYPD5, TMIGD3, STAP2, ACY3, GYPE, FAM220A, TTC9C, NLRP12,
LRRC3B, INTS1, RAMP3, SLC10A6, LY6H, BPIFB1, THG1L, ARL5C, GATA4, MIMS1, OOSP1, P2RY8, POU2AF2, STRIT1, HTR4, OR7D2, CD5L, GARRE1, FAM217B, ZNF366, DHRS9, PNPLA1, TMEM139, HSD17B1, YY2,
CELA2B, ARCN1, TIPE2, LOC107986837, RUFY2, SAA2, HHATL, AKR1D1, FAM25G, MSH4, GNRHR, LDHAL6A, ERG, TEKT2, SLC2A2, FAM241A, MLC1, VXN, USP43, DMP1, NIBAN3, AKAP1, GHRH, CLDN9, CCN3,
RWDD3, UMODL1, LRRC74A, KCNA2, WDR48, COL20A1, CCSER2, ILDR2, FLACC1, ARRDC5, KCNE3, CDC42BPG, LKAAEAR1, SLC22A8, CRYGA, C16orf78, RAET1E, BAIAP3, IER5L, DPPA3, C3orf22, GJB3, KIAA2013, MUC6, RAD9B,
PRAM1, EPHA4, PIERCE2, TNFRSF9, C10orf67, POM121, CASR, GRIN1, CYFIP1, DYSF, NPIPB9, EMP1, ZBTB20, APBA2, TMEM86B, NIM1K, CELA3B, PRDM12, TF, GPR75, NDRG1, ACOX2, PRELP, CNTF, SERINC4,
SCN10A, CXCR5, ARHGAP20, LVRN, LOC124906892, PLGLB1, OR56A3, MEP1B, TBC1D28, TSSC4, RPS21, CASP10, R3HDM2, PLEKHG4B, PDK1, SMOC2, PDLIM4, ARHGAP30, BSX, APLN, PBOV1, OR52E5, EPOP, KCNJ15, NRN1

Silenced gene: CHP1
